TUG1-ASO_G0253352_02-DEGs
Homo sapiens, Enrichr library FANTOM6 lncRNA KD DEGs

Set type: genes differentially expressed after knockdown, knockout, mutation or overexpression of the named gene
Resource: https://fantom.gsc.riken.jp/6/

Down-regulated or lower (5):
RN7SKP9, HFM1, MLXIP, MTND1P30, RN7SK
